# GSE158834 10 V 4 PALMITIC ACID HUMAN

Organism: Homo sapiens
Source: Enrichr library RummaGEO DrugPerturbations 2025
Set type: genes differentially expressed after treatment with a drug or compound
Resource: https://rummageo.com/

Up-regulated or higher (1418):
AAK1, AASDHPPT, ABCB1, ABI1, ABLIM1, ABRAXAS2, ACAA2, ACADM, ACAP2, ACBD3, ACBD5, ACBD7, ACD, ACOT4, ACTR2, ACTR3, ADAM9, ADAMTS1, ADAT1, ADCY4, ADGRB3, ADGRL3, ADNP2, AFF4, AFTPH,
AGFG1, AGL, AGPS, AHCTF1, AK1, AK3, AKAP11, AKAP3, ALAS1, ALDH1L2, ALG11, ALG13, ALKBH8, AMOTL2, ANAPC10, ANKIB1, ANKRD11, ANKRD12, ANKRD13A, ANKRD26, ANKRD27, ANXA3, AP1AR, AP4E1, APAF1,
APLF, APPL1, AQR, ARCN1, ARFGEF1, ARFGEF2, ARHGAP11A, ARHGAP21, ARHGEF5, ARID4A, ARID4B, ARID5A, ARK2N, ARL13B, ARL15, ARL5B, ARL6, ARL6IP6, ARL8B, ARMC1, ARMCX3, ARMCX4, ARMCX5, ARRDC3, ASAH2B,
ASF1A, ASPH, ASXL1, ASXL2, ATAD1, ATAD2, ATAD5, ATE1, ATF3, ATG12, ATG13, ATG3, ATOSA, ATP11B, ATP11C, ATP13A3, ATP6V0A1, ATP6V1C1, ATP6V1H, ATXN7, BARD1, BAZ2B, BBC3, BBS7, BBX,
BCAN, BCL6, BCLAF3, BDP1, BEST1, BEX2, BIRC3, BLM, BLOC1S6, BLTP3A, BLTP3B, BOD1L1, BRCA1, BRCA2, BRD10, BRD2, BRD8, BRIP1, BROX, BTN2A1, BTN2A2, BUB1, C11orf71, C18orf54, C19orf25,
C21orf91, C5, C5orf63, C9orf72, CAAP1, CAB39, CACNB4, CALCOCO2, CAMTA1, CANX, CASC3, CASP3, CASP8, CASP8AP2, CBFA2T2, CBR4, CC2D2A, CCAR1, CCDC112, CCDC149, CCDC15, CCDC186, CCDC22, CCDC28A, CCDC47,
CCDC50, CCDC6, CCDC82, CCDC9, CCNG2, CCNI, CCNT2, CCP110, CCPG1, CCSER2, CCT8, CD19, CD2AP, CD9, CDC37L1, CDC50A, CDC5L, CDC6, CDH12, CDK11A, CDK12, CDK2AP2, CDK5RAP1, CDK7, CDK8,
CDKL5, CDKN2AIP, CDKN2B, CDR2, CDT1, CDV3, CDYL, CEBPB, CEBPG, CELSR3, CENPA, CENPC, CENPE, CENPH, CENPQ, CENPU, CEP104, CEP120, CEP135, CEP15, CEP152, CEP162, CEP20, CEP290, CEP295,
CEP350, CEP43, CEP44, CEP55, CEP57, CEP57L1, CEP95, CEP97, CERS6, CERT1, CFAP20DC, CGGBP1, CHAC1, CHCHD7, CHD1, CHD9, CHEK1, CHIC2, CHMP1B, CHORDC1, CHRNA5, CIRSR, CKAP5, CLASP2, CLCN3,
CLCN4, CLEC16A, CLINT1, CLK4, CLPX, CLTB, CMTM6, CMTR1, CNOT1, CNTLN, CNTRL, COBLL1, COG6, COL4A6, COLEC11, COLQ, COMMD3-BMI1, COPG1, COQ10B, COX11, CPE, CPEB4, CRBN, CREB1, CREB5,
CREBRF, CREBZF, CRIPT, CRLF3, CRNKL1, CRTAM, CSGALNACT2, CSNK1G3, CSNK2A2, CSTF2, CTDSPL2, CTNNA1, CTNNAL1, CTNNBIP1, CTR9, CTTNBP2NL, CUL2, CUL5, CWC22, CWC27, CXCL8, CYLD, DARS1, DBR1, DCAF13,
DCAF16, DCAF17, DCLRE1A, DCP1A, DCP2, DCTN4, DCUN1D2, DCUN1D5, DDHD2, DDIAS, DDIT3, DDX18, DDX46, DDX52, DDX56, DDX60L, DEK, DENND4A, DENND4C, DEPDC1, DHFR, DHX40, DIAPH3, DMD, DMXL1,
DMXL2, DNAH14, DNAH3, DNAJB11, DNAJB9, DNAJC13, DNAJC15, DNAJC3, DONSON, DPEP2, DPF2, DPP8, DPYSL4, DR1, DSC3, DSCAM, DSG2, DSTN, DTL, DTNA, DUSP12, DUSP3, DUSP8, DYM, DYNC1LI1,
DYNLT3, DYRK1B, DZIP3, ECT2, EDA, EDIL3, EFCAB13, EFL1, EFNB2, EFR3A, EGR1, EHHADH, EIF1, EIF2AK3, EIF3A, EIF3J, EIF4A2, ELF4, ELMOD2, ELOF1, ELOVL4, ELP2, EMILIN2, ENAH, ENKD1,
EOLA1, EPC1, EPC2, EPCAM, EPG5, EPHA7, EPM2AIP1, EPS15L1, ERAP2, ERBB4, ERBIN, ERC2, ERCC4, ERCC6, ERCC6L2, ERI2, ERLEC1, ERN1, ERO1B, ERP44, ESCO1, ESF1, ETF1, EXO1, EXOC1,
EXOC8, EZH2, FA2H, FAAH2, FAF2, FAM111B, FAM135A, FAM13B, FAM174A, FAM184A, FAM199X, FAM219A, FAM241A, FAM53C, FAM76B, FAM8A1, FAM91A1, FBXL17, FBXL3, FBXO3, FBXO30, FBXO45, FBXO48, FBXW11, FEM1C,
FILIP1, FIP1L1, FKBP5, FKTN, FMO5, FNDC3B, FNIP1, FRA10AC1, FSBP, FSD1L, FTSJ1, FYRD1, FZD6, GABPA, GALNT1, GALNT15, GARS1, GCA, GCC2, GCFC2, GCLM, GDAP2, GDF15, GGH, GHDC,
GIN1, GJB7, GK, GLRX3, GMIP, GMNN, GMPS, GNA13, GNAL, GNB4, GNL2, GNPDA2, GOLGA2, GOLGA4, GOLGA7, GOLGA8N, GOLGB1, GOPC, GORAB, GORASP2, GOSR1, GOSR2, GPATCH1, GPATCH11, GPATCH8,
GPKOW, GPM6B, GPR160, GPSM2, GREB1L, GRIPAP1, GTF2H2C_2, GTF3C3, GTPBP10, GTPBP2, GUF1, H1-0, H1-2, H2AC25, H2AC6, H2BC26, H3-7, H4C15, HACD2, HACE1, HAPSTR1, HAUS1, HAUS3, HAX1, HBEGF,
HBP1, HCCS, HDAC5, HECA, HELQ, HEMK2, HERC4, HERC5, HERPUD1, HEXIM1, HFM1, HINT3, HIRIP3, HLTF, HMMR, HNRNPUL2, HOMER1, HOMER2, HOOK3, HP1BP3, HPS3, HPSE, HSP90B1, HSPA13, HSPA14,
HSPA5, HSPB8, HSPH1, HYCC1, HYCC2, ICE2, ID4, IDS, IER3, IER3IP1, IFIH1, IFNGR1, IFRD1, IFT80, IKZF5, IL6R, IL6ST, ILRUN, IMPACT, INO80, INO80D, INPP1, INPP5F, INSR, INTS12,
INTS13, INTS6, INTS8, IPO11, IPO7, IQGAP1, IQGAP3, IRF7, IRS2, ITSN2, JMJD1C, JMY, JPH3, JUN, JUND, KANSL1L, KAT6A, KAT7, KCMF1, KCNH8, KDM1B, KDM4B, KDM5B, KDM7A, KDSR,
KIAA1328, KIAA1586, KIAA1958, KIDINS220, KIF11, KIF18A, KIF1B, KIF20B, KIF23, KIF24, KIF2A, KIF4A, KIF5B, KIFAP3, KLF6, KLHL11, KLHL24, KLHL8, KMT5B, KNL1, KPNA4, KPNA5, KYAT3, LAMP2, LAP3,
LARP1B, LARP4B, LARP7, LATS1, LCOR, LDB2, LIG4, LIN54, LIN7C, LIN9, LMAN1, LMBRD2, LNPK, LNX2, LRCH2, LRIF1, LRRC37B, LRRC57, LRRC58, LRRFIP1, LRRFIP2, LRRIQ3, LRTM2, LSM11, LSM14A,
LTN1, LYN, LYRM7, LYSMD3, LZTFL1, MAGEH1, MALT1, MAN2A1, MANF, MAP1LC3A, MAP1LC3B, MAP3K14, MAP3K2, MAP3K7, MAP7, MAP9, MAPK8, MAPRE2, MARCHF5, MARCHF7, MARCHF8, MARF1, MASTL, MAT2B, MAU2,
MBD1, MBD4, MBD5, MBNL1, MBNL2, MBTD1, MBTPS2, MCM10, MCOLN1, MCOLN3, MED10, MED13, MED23, MEF2A, MEGF9, MELK, MEMO1, MEX3C, MFSD6, MIA3, MIB1, MIER1, MIMS1, MINDY2, MIS18A,
MITF, MKLN1, MLH1, MMAB, MMGT1, MMS22L, MMUT, MND1, MOB1B, MOB4, MORC3, MORF4L2, MOSPD2, MPHOSPH10, MPZ, MPZL3, MRE11, MRS2, MSI2, MTBP, MTDH, MTFR2, MTM1, MTMR1, MTMR2,
MTMR6, MTREX, MTX3, MXD1, MXI1, MYBL1, MYEF2, MYH14, MYSM1, N4BP2, N4BP2L2, NAA16, NAA35, NAALAD2, NAF1, NARS1, NATD1, NBEAL1, NBPF12, NBR1, NCAM1, NCAPG, NCBP1, NCOA4, NCOA7,
NDC80, NDFIP2, NEDD4, NEDD4L, NEK1, NEK4, NFKB2, NFX1, NFXL1, NHS, NLK, NMT2, NOAZFP, NOL8, NPC1, NPHP4, NPY5R, NR1D2, NR2E1, NRIP1, NRP1, NSD3, NSRP1, NSUN6, NUDT19,
NUDT21, NUP153, NUP160, NUP62CL, NUS1, NXT2, OAS3, OCRL, ODAD4, ODR4, OGA, OPTN, OSBPL1A, OSBPL6, OSBPL8, OSER1, OSTM1, OSTN, OTUD1, OTUD6B, PABIR3, PAG1, PAIP2, PALB2, PALS2,
PANK3, PAPOLG, PAQR3, PARP14, PARP16, PAXBP1, PBXIP1, PCDHA3, PCDHB11, PCDHB13, PCGF3, PCGF5, PCMT1, PCMTD1, PCNT, PCYT1A, PDCD4, PDCD6IP, PDCD7, PDE5A, PDPK1, PDPR, PDS5A, PDZD8, PELI1,
PERP, PEX13, PGGT1B, PGM2L1, PGR, PHAX, PHF20L1, PHF21A, PHF3, PHF6, PHIP, PI4K2B, PIAS2, PICALM, PIGA, PIGN, PIGP, PIGW, PIK3C2A, PIK3C3, PIK3CA, PIKFYVE, PJA2, PKIB, PKN2,
PKP4, PLA2G12A, PLCB1, PLCL1, PLCXD2, PLEKHF2, PLEKHH2, PLEKHM1, PLK4, PLPP6, PLRG1, PM20D1, PM20D2, PMP22, PNO1, PNPLA8, PNRC1, POC5, POLG2, POLI, POU2F1, PPA1, PPFIA1, PPIC, PPIG,
PPIL4, PPIP5K2, PPM1B, PPM1E, PPP1CB, PPP1R15A, PPP1R2, PPP2CB, PPP4R2, PPP6C, PPP6R3, PREPL, PRKAR1A, PRMT3, PROC, PROSER1, PRPF18, PRPF39, PRPF40A, PRPS2, PRR11, PRRC1, PRRG1, PSMD12, PSMG1,
PTAR1, PTBP3, PTCD2, PTEN, PTER, PTPN13, PTPN4, PTPRK, PTTG1IP, PUDP, PUM2, PXDN, PXMP4, QPCT, QSOX2, RAB10, RAB11FIP2, RAB12, RAB18, RAB33B, RAB39A, RAB3GAP1, RAB3GAP2, RAB5A, RABGAP1,
RABGAP1L, RABGGTB, RAD17, RAD18, RAD21, RAD23B, RAD50, RADX, RAI1, RANBP2, RANBP9, RAP1A, RAP1GAP2, RAP2A, RAPGEF2, RARA, RB1, RB1CC1, RBAK-RBAKDN, RBBP8, RBL1, RBL2, RBM11, RBM15, RBM18,
RBM27, RBM39, RBM41, RBM43, RBM47, RBP7, RC3H1, RC3H2, RCHY1, RDX, REL, RELB, RELCH, REPS2, REXO5, RFC3, RFESD, RFFL, RFX3, RGPD1, RGPD8, RHOB, RHOBTB3, RICTOR, RIMOC1,
RIMS2, RIOK1, RIOK2, RIOK3, RIPK2, RLF, RMC1, RMND5A, RMP24, RNASEH2A, RNF111, RNF122, RNF128, RNF13, RNF138, RNF14, RNF146, RNF38, RNF44, RNF6, RNMT, ROCK1, ROCK2, RPA3, RPE,
RPGR, RPL17-C18orf32, RPP30, RPRD1A, RSF1, RSPH3, RSRC2, RTTN, RUFY2, RUNDC3B, RWDD1, RYBP, SAAL1, SAMD8, SAMD9, SASH1, SBF2, SCAF4, SCAF8, SCAMP1, SCAND3, SCG3, SCLT1, SCML2, SCYL2,
SDAD1, SDCBP, SDE2, SEC11C, SEC24A, SEC62, SEC63, SECISBP2L, SELENOI, SELENOK, SEMA3C, SENP2, SENP6, SEPSECS, SERINC1, SERINC3, SERPINB9, SETD4, SETX, SEZ6L2, SF3B1, SGCZ, SGMS2, SGO1, SGO2,
SH3KBP1, SHCBP1, SHOC2, SHTN1, SIK2, SIRAL1, SIRT1, SKA1, SKA2, SKIC3, SLAIN2, SLC16A2, SLC19A1, SLC1A4, SLC25A12, SLC25A32, SLC25A33, SLC25A43, SLC25A46, SLC30A6, SLC31A1, SLC33A1, SLC35A5, SLC35E2B, SLC35F5,
SLC36A4, SLC39A6, SLC3A2, SLC4A7, SLC7A1, SLC7A11, SLC9A7, SLC9D1, SLCO5A1, SLF2, SLIT2, SLK, SLMAP, SLU7, SMAD1, SMAD2, SMAD4, SMAD5, SMARCA2, SMARCA5, SMARCAD1, SMC3, SMC4, SMC5, SMC6,
SMG1, SMIM15, SMIM20, SMIM29, SMNDC1, SMURF2, SNAP23, SNAPC3, SNRK, SNRNP27, SNRNP48, SNRPD2, SNX16, SNX2, SNX30, SNX4, SOCS6, SOX4, SP3, SP4, SPAG9, SPAST, SPCS2, SPDL1, SPICE1,
SPPL2A, SPRYD7, SQSTM1, SRBD1, SREK1, SREK1IP1, SRPK2, SS18, STAG2, STARD9, STAT1, STAT5B, STIL, STK24, STK4, STOM, STRN, STT3B, STX12, STX17, STX3, STX7, STXBP3, STXBP5, STXBP5L,
SUCO, SUPT20H, SUZ12, SVIP, SWAP70, SYNGAP1, SYNJ1, SYT12, SYTL5, SYVN1, TAB2, TAB3, TAF4B, TAF5, TAF8, TANC2, TAOK1, TAPT1, TASOR2, TBC1D23, TBC1D9, TBX18, TCAIM, TCEAL1, TDP2,
TEAD1, TENT2, TENT4B, TENT5B, TES, TET2, TEX15, TEX2, TEX30, TEX9, TFAP2A, TFCP2L1, TFDP2, TFE3, TFRC, THAP5, THAP6, THAP8, THAP9, THNSL2, TIAL1, TJP1, TLK1, TLK2, TM9SF3,
TMBIM1, TMEM161B, TMEM170A, TMEM18, TMEM184C, TMEM192, TMEM209, TMEM33, TMEM39A, TMEM65, TMEM67, TMEM86A, TMEM87B, TMF1, TMOD2, TMOD3, TMX3, TNF, TNFRSF12A, TNKS2, TNPO1, TOP2A, TOPBP1, TP53BP2, TPM4,
TPMT, TPP2, TRA2A, TRAM1, TRAPPC10, TRAPPC11, TRAPPC13, TRAPPC8, TRDMT1, TRIM23, TRIM36, TRIM5, TRIM59, TRIQK, TRMT11, TRMT2B, TRNT1, TRPM7, TRUB1, TSC22D2, TTBK2, TTC14, TTC17, TTC39C, TTF1,
TTK, TUBE1, TUFT1, TXNDC9, TXNIP, TXNL1, U2SURP, UACA, UBA3, UBA5, UBC, UBE2B, UBE2D1, UBE2J1, UBE2K, UBE2Q1, UBE3A, UBE4A, UBIAD1, UBL3, UBN1, UBOX5, UBR1, UBR2, UBR3,
UBXN2B, UBXN4, UBXN7, UFL1, UFM1, UHRF2, UPRT, UQCRB, USP12, USP21, USP25, USP3, USP32, USP37, USP4, USP47, USP49, USP53, USP6NL, USP8, UTP15, VAMP4, VAMP7, VAPA, VCPIP1,
VEZF1, VMA21, VPS11, VPS13D, VPS26A, VPS26C, VPS35, VPS4B, VPS54, VRK2, VTI1A, WAC, WAPL, WASF2, WASF3, WASHC2A, WASHC2C, WDR11, WDR17, WDR31, WDR35, WDR45, WDR47, WDR76, WEE1,
WIPI1, WWC2, WWTR1, XPA, XPO4, XRCC2, YES1, YIPF4, YIPF6, YME1L1, YPEL2, YPEL3, YPEL5, YTHDC1, YTHDC2, YTHDF3, YY2, ZBTB10, ZBTB11, ZBTB21, ZBTB38, ZBTB44, ZC2HC1A, ZC3H6, ZC3H8,
ZCCHC7, ZDHHC21, ZDHHC9, ZFAND1, ZFAND6, ZFP36L2, ZFP69B, ZFYVE16, ZHX1, ZIK1, ZKSCAN1, ZKSCAN2, ZMYM5, ZMYND11, ZNF100, ZNF106, ZNF107, ZNF136, ZNF146, ZNF148, ZNF160, ZNF165, ZNF181, ZNF184, ZNF195,
ZNF212, ZNF214, ZNF224, ZNF227, ZNF23, ZNF236, ZNF24, ZNF254, ZNF260, ZNF273, ZNF275, ZNF28, ZNF280C, ZNF283, ZNF285, ZNF320, ZNF333, ZNF334, ZNF33B, ZNF354A, ZNF367, ZNF383, ZNF407, ZNF41, ZNF420,
ZNF426, ZNF429, ZNF43, ZNF430, ZNF431, ZNF433, ZNF44, ZNF440, ZNF441, ZNF45, ZNF451, ZNF470, ZNF491, ZNF493, ZNF501, ZNF507, ZNF518A, ZNF525, ZNF529, ZNF550, ZNF562, ZNF566, ZNF568, ZNF569, ZNF585A,
ZNF595, ZNF614, ZNF621, ZNF630, ZNF644, ZNF66, ZNF671, ZNF674, ZNF675, ZNF696, ZNF700, ZNF701, ZNF703, ZNF708, ZNF713, ZNF714, ZNF724, ZNF726, ZNF730, ZNF761, ZNF766, ZNF770, ZNF793, ZNF799, ZNF808,
ZNF81, ZNF813, ZNF816, ZNF829, ZNF83, ZNF85, ZNF878, ZNF888, ZNF91, ZNF92, ZNF93, ZRANB1, ZSCAN12, ZSCAN16, ZSCAN29, ZSWIM6, ZYG11B, ZYX

Down-regulated or lower (958):
AAAS, ABCA3, ABR, ACAD10, ACADS, ACADVL, ACLY, ACO2, ACOT1, ACOT2, ACTA2, ACTG1, ACTN1, ADAM15, ADAMTS5, ADAR, ADCY8, ADIPOR2, ADM2, ADORA2B, AFF2, AGAP3, AGPAT3, AGPAT5, AHCY,
AHSA1, AIF1L, AK4, AKR1B1, AKT1, ALDH1A2, ALDH2, ALDH3A2, ALDH6A1, ALKBH5, ALYREF, AMOT, ANAPC5, ANAPC7, ANKFY1, ANKLE2, ANKRD9, ANP32A, ANXA6, AP1B1, AP2M1, APEX1, APOBEC3C, AREL1, ARF3,
ARHGAP44, ARL2, ARL6IP4, ARMCX2, ARPC3, ARRB2, ASAH1, ASCC2, ASF1B, ASIC1, ASPNAT, ASS1, ATP13A2, ATP1A4, ATP5F1B, ATP5MC1, ATP5MC2, ATP5MC3, ATP5MJ, ATP6V1B2, ATP6V1E1, ATP7B, ATPAF1, ATXN10, ATXN7L3B,
AURKB, B3GALT6, B4GALNT3, B4GALT2, B4GAT1, BACC1, BACE2, BAMBI, BCAT2, BCL7A, BCOR, BCR, BHLHE40, BID, BIN3, BIRC5, BMP2, BMP3, BMP7, BNIP3L, BRI3BP, BTBD2, BTBD6, C14orf119, C1D,
C1QBP, C22orf39, CA12, CALCB, CALM1, CALM3, CAMK1, CAMKK1, CAMKK2, CAND1, CAPN2, CARS2, CAVIN1, CBX2, CBX6, CCAR2, CCDC25, CCDC85B, CCDC85C, CCND1, CCNE1, CCT2, CCT3, CCT5, CD276,
CD63, CD99, CDCA2, CDH11, CDH15, CDH19, CDK16, CDK2, CDK4, CELSR1, CENPM, CENPV, CENPX, CERCAM, CERK, CERS1, CFH, CHD3, CHD4, CHMP4B, CHMP7, CHST11, CHST3, CKAP4, CKB,
CKS1B, CLPP, CLPTM1L, CLUH, CNIH3, CNNM1, CNOT7, CNTN4, CNTROB, COASY, COCH, COL14A1, COL2A1, COL4A2, COL5A1, COL6A1, COLGALT2, COMT, COPS3, COPS7A, COPZ1, COQ6, CORO1C, COX14, COX5A,
COX6A1, COX6B1, COX7C, COXFA4, CPNE7, CPSF6, CPT2, CRELD2, CRK, CRKL, CS, CSNK1E, CSPG5, CTDNEP1, CTPS1, CTSB, CXCL16, CYB5D1, CYB5R3, CYBA, CZIB, DAD1, DARS2, DAZAP2, DBN1,
DCAKD, DCTN2, DCTN6, DCXR, DDR1, DDR2, DDTL, DDX23, DDX24, DDX41, DDX47, DDX54, DEAF1, DEGS1, DERL2, DGCR2, DGCR6L, DGLUCY, DHCR24, DHCR7, DHRS4, DHRS4L2, DHX33, DHX9, DLST,
DNAJB1, DNAJC8, DNPH1, DOCK5, DPH1, DPYSL2, DPYSL5, DRG2, DUS1L, DVL2, DYNLL1, DYNLT2B, DYRK2, EBF2, ECH1, ECHS1, ECI1, EEF1A1, EEF1B2, EEF1G, EEF2, EFEMP1, EFNB1, EFNB3, EFTUD2,
EGLN3, EIF2B1, EIF2B2, EIF2S3, EIF3B, EIF3D, EIF3I, EIF3L, EIF4A1, EIF4A3, EIF4ENIF1, EIF5AL1, ELAC2, ELOVL6, ELP3, ELP5, EMG1, ENDOG, ENO1, ENO2, ENPEP, ENTPD4, EPHA4, EPHB4, EPN2,
ERG28, ERGIC3, ERH, ESCO2, ESYT1, ETFB, EXD2, EXTL3, FABP5, FADS2, FAM20C, FAM216A, FASTKD4, FDFT1, FDPS, FGF13, FGFR2, FKBP10, FKBP3, FKBP4, FLII, FLOT2, FLRT2, FOLH1, FOXA1,
FOXG1, FSTL1, FTH1, FXR2, FZD1, FZD9, GABARAP, GABRB3, GALNT2, GALP, GAPDH, GAS6, GATA4, GATC, GDF11, GEMIN4, GFRA1, GID8, GJB2, GLOD4, GLRX5, GLUL, GNAS, GNB2, GNG4,
GPS1, GPS2, GPX1, GSTA4, GSTP1, GSTZ1, GTF2I, GTPBP6, GUCD1, GUK1, HDGF, HDHD5, HECTD1, HHIP, HIRA, HMGA2, HMGCS1, HMGN2, HNRNPA1, HOXA10, HOXA13, HOXA5, HOXA6, HOXA9, HOXB6,
HOXB9, HOXC11, HOXC13, HOXC4, HOXC6, HSP90AA1, HSPA8, HSPB1, HSPD1, HSPE1, ID2, ID3, IDH2, IDI1, IFI16, IFI27L1, IFT43, IGFBP5, IGSF1, ILF2, INSIG1, INTS10, INTS9, IPO4, IRS4,
ISOC2, ITGAE, IVD, JAG2, JCAD, JPT2, JTB, KBTBD11, KCNJ8, KCTD9, KDM5C, KIAA0930, KIF1C, KIF26A, KIF26B, KLHL22, KPNB1, KRT8, L3MBTL2, LAMB1, LDHA, LDHB, LDLR, LEPROTL1, LGALS3BP,
LGMN, LGR5, LIMCH1, LLGL1, LLPH, LOC112694756, LONRF1, LOX, LOXL2, LPCAT1, LPCAT3, LRRC41, LSM4, LTA4H, LYPD1, M6PR, MAF, MANEAL, MAP2K4, MAPK12, MARCHF9, MARCKS, MARVELD1, MAT2A, MBOAT7,
MCAM, MCAT, MCM5, MDH2, MDK, MED11, MED31, MED6, METAP1, METTL3, MFHAS1, MGST1, MIMS2, MIURF, MLEC, MLF2, MLST8, MMAB, MMP16, MOAP1, MOV10, MPDU1, MPRIP, MRC2, MRI1,
MRM3, MRPL20, MRPL24, MRPL40, MRPL41, MRPL51, MRPL55, MRPS15, MRPS21, MRPS34, MRPS7, MSMB, MSMO1, MTA1, MTA2, MTARC1, MTFP1, MTHFD1, MTURN, MTUS1, MUSK, MVD, MXRA7, MYBBP1A, MYD88,
MYH10, MYL6, MYL6B, MYO1E, MYOM2, MZT2B, NAA38, NABP2, NACA, NAGA, NALCN, NCAPH2, NCBP3, NCDN, NCOA3, NDEL1, NDRG1, NDRG2, NDUFA10, NDUFA6, NDUFB10, NDUFS2, NEDD8, NEFL, NEFM,
NEIL2, NEK9, NELL2, NEURL4, NF2, NID2, NIPAL3, NIPSNAP1, NME2, NME4, NONO, NPLOC4, NRDE2, NRXN3, NSDHL, NT5C3B, NT5DC2, NT5M, NTN1, NUDC, NUDCD3, NUP210, NUP85, NUP88, NXN,
NXPH4, OGDH, OS9, OTX2, OVCA2, OXA1L, OXCT1, P3H1, P3H3, P3H4, PA2G4, PABPN1, PACSIN2, PAFAH1B1, PALD1, PARP1, PATZ1, PBK, PBX2, PCBP1, PCBP2, PCCB, PCDH17, PCM1, PCOLCE2,
PCSK6, PCYOX1L, PCYT2, PDAP1, PDGFRL, PDLIM2, PDXP, PEBP1, PELP1, PES1, PFAS, PFKL, PFKP, PFN1, PFN2, PGAM4, PGAM5, PGK1, PGM1, PGP, PHB1, PHB2, PHF23, PHF5A, PHGDH,
PHPT1, PIM2, PINX1, PIP4K2B, PITPNA, PKM, PLAT, PLD6, PLXNB2, PMPCA, PNMA1, PNMA2, PODXL, PODXL2, POLDIP3, POLR1A, POLR2G, POLR3D, POLR3H, POMGNT1, POP5, POTEF, POU3F3, PPFIA2, PPIA,
PPIF, PPM1F, PPP1R12C, PPP1R3B, PPP2R1A, PPP2R2A, PPY, PRAG1, PRDM8, PRDX3, PRDX5, PRKAR1B, PRMT1, PRMT2, PRMT5, PRPF31, PRPF8, PRPSAP2, PSD3, PSMA5, PSMA6, PSMA7, PSMB3, PSMB4, PSMB5,
PSMB6, PSMC1, PSMD5, PTGER2, PTGES3, PTGFRN, PTK7, PTMA, PTMS, PTPRF, PXMP2, PYGL, PYM1, R3HCC1, RAB15, RAB34, RAB5B, RABEP1, RACK1, RAN, RANBP1, RANGAP1, RANGRF, RASL10B, RBBP4,
RBBP7, RBFOX2, RBM12, RBM23, RBM8A, RCC1, REEP4, RFLNB, RFTN1, RGS17, RGS3, RHBDD3, RHOBTB2, RHOC, RIN3, RITA1, RNASEK, RND2, RNF157, RNF167, RNF187, RNPS1, RPAIN, RPL10A, RPL11,
RPL12, RPL18, RPL19, RPL21, RPL22L1, RPL23, RPL23A, RPL26, RPL27, RPL27A, RPL28, RPL29, RPL3, RPL32, RPL34, RPL35, RPL36AL, RPL37, RPL38, RPL39, RPL41, RPL5, RPL6, RPL7A, RPL7L1,
RPL8, RPLP0, RPLP1, RPP25, RPS11, RPS14, RPS15A, RPS16, RPS18, RPS2, RPS27, RPS29, RPS3, RPS3A, RPS4X, RPS5, RPS6, RPS8, RPS9, RPSA, RRP7A, RSL24D1, RTCB, RTL6, RUNX1T1,
RUNX3, S100A9, SACK1H, SALL2, SAMD1, SAMD11, SAMM50, SAPCD2, SARAF, SARNP, SART3, SAT2, SBF1, SCARB1, SCARF2, SCD, SCIN, SCO1, SCO2, SDC1, SDC2, SDC3, SDHA, SENP3, SEPTIN8,
SERF2, SERPINE2, SF3A3, SFPQ, SFRP1, SFTPA2, SGCD, SGSM2, SH2D4A, SH3BGRL, SHISA2, SHMT1, SHPK, SIRPA, SIVA1, SIX1, SKIC8, SLC16A14, SLC16A9, SLC1A3, SLC25A1, SLC25A10, SLC25A11, SLC25A21, SLC25A3,
SLC25A37, SLC25A39, SLC25A6, SLC39A1, SLC39A14, SLC43A2, SLC47A1, SLC6A8, SLC7A2, SLCO3A1, SLFN12, SLPI, SMAD6, SMARCB1, SMARCD1, SMOC1, SMOX, SNRNP25, SNRPC, SNRPD2, SNRPE, SNRPF, SNU13, SOAT2, SORBS3,
SORCS1, SOX11, SPAG7, SPARC, SPECC1, SPON1, SPPL2A, SPRING1, SPRYD4, SQLE, SREBF1, SREBF2, SRRT, SRSF9, STIP1, STMN3, STX8, SULF2, SULT1A1, SULT1C4, SULT4A1, SUMF2, SUPT16H, SV2A, SZRD1,
TARS2, TAX1BP3, TBC1D2B, TDP1, TECPR2, TENM3, TFCP2, TFDP1, TFIP11, TIMCC, TIMELESS, TIMM22, TIMM50, TIMP2, TLCD3A, TM7SF3, TM9SF1, TMBIM6, TMED10, TMED4, TMEM106C, TMEM132E, TMEM164, TMEM179, TMEM183A,
TMEM256, TMEM9, TMEM97, TMSB4X, TMT1A, TNFRSF10A, TNFRSF10B, TNFRSF10D, TNKS, TOB2, TOE1, TOMM22, TOMM40L, TOMM6, TOP3A, TOX3, TPI1, TPST2, TRABD, TRAP1, TRAPPC1, TRHDE, TRIAP1, TRIB1, TRIM16,
TRIM28, TRIM35, TRIM9, TRIOBP, TRIP6, TRMT2A, TSC22D3, TSFM, TSPAN3, TSPO, TSR1, TSTD1, TTC19, TTC38, TTLL12, TUBA1A, TUBA1B, TUBA1C, TUBB, TUBB6, TUFM, TUSC3, TWIST2, TXLNA, TXN2,
TXNDC17, TYSND1, UBA1, UBB, UBE2C, UBE2G1, UBE2L3, UBE2M, UBE2QL1, UBE2S, UBE2V1, UBL4A, UBTF, UCK2, UCP2, UFD1, UNC119B, UNC13A, UNC5B, UNC5D, UQCR10, UQCR11, UROD, USP11, USP18,
USP5, VASH1, VCAN, VDAC2, VIM, VPS25, VPS53, VRK1, VTA1, VTI1B, WARS1, WDR81, WRAP53, WSCD1, XPNPEP3, XPO7, XRCC6, YBX1, YDJC, YWHAE, YWHAH, YY1, ZBTB12, ZCCHC12, ZDHHC2,
ZFYVE21, ZNF141, ZNF354C, ZNF395, ZNF444, ZNF503, ZNF551, ZNF584

Study: GSE158834
